Organism: Mus musculus
Source: Enrichr library RNAseq Automatic GEO Signatures Mouse
Set type: genes differentially expressed between conditions of a GEO RNA-seq study

Up-regulated or higher (250):
Por, Amd-ps3, Mcm3ap, Enpp1, Acsf2, Tln1, Smo, Aak1, Fdxr, Ptk7, Capn15, Cerk, Eda2r, Aoc3, Nlgn2, Eif4g3, Srcap, Ptprd, Itpr2, Ubr4, Myh9, Fasn, Mical3, Ext2, Ppp4r4,
Gaa, Srrm2, Ago1, Nacc2, Ptprs, Shank2, Me3, Zfp318, Huwe1, Zmat3, Lrp5, Zmynd8, Tns4, Ccnd1, Gns, Ogt, Nat10, Sox12, Map3k20, Glg1, Coq8a, Xpc, Zdhhc8, Pgam1-ps2, Myo1a,
Pitpnm2, Git1, Syngr1, Notch2, Crat, Gper1, Plxnb2, Als2cl, Macf1, Sptan1, Dlg5, Dsp, Tmod4, Urb1, Mroh1, Plec, Hnf1b, Pdcd11, Flrt2, Fggy, Gpam, Axin2, Plch2, Wwc1, Fam53b,
Rai1, Tln2, Ano6, Cobl, Lamc2, Pdpr, Celsr1, Gemin5, Tmem201, Pabpc4, Flnb, Ripor1, H6pd, Vps13d, Tmem94, Atp13a2, Kcnq1, Phlda3, Ovgp1, Cers4, Zzef1, Acaca, Lamb2, Lama5, Abca2,
Dhcr24, Cfap96, Numa1, Irf2bpl, Tacc2, Pkd1, Arrb1, Gcn1, Slc25a36, Usp24, Ptk2b, Cyp11a1, Sema7a, Jag2, Npepl1, Gas6, Adora1, Myo1d, Trrap, Scap, Gm8116, Mtor, Hmbox1, Capn1, Thra,
Mtcl2, Col11a2, Pik3ap1, Akap13, Sptbn1, Dym, Wdtc1, RP23-281F13.1, Mdn1, Nol6, Tchh, Rragd, Htra3, Marveld1, Tgfbi, Utrn, Abcc5, Myo7a, Mylk3, Itpr3, Snx29, Bbc3, Parn, Me2, Sorcs2,
Megf8, Fam234a, Lrp1, App, Zfp532, Capza1-ps1, Rflnb, Pi4ka, Pcdh1, Gm3005, AIM1, Cdc42bpb, Tmem143, Ice1, Rhou, Slc7a5, Fyco1, Pxn, Nbeal2, Itga1, Vav2, Bicd2, Plxna1, Taf4b, Vps13c,
Adnp, Amotl1, Jade2, Clu, Lrfn4, Phldb1, Atg2b, Col20a1, Acvr2b, Pacs2, Cnbd2, Aqp1, Dync1h1, Abcc2, Kmt2d, Insr, Engase, Gtf3c1, Ugt1a6a, Mtr, Cpm, Ube2o, Oplah, Smarce1-ps1, Ep400,
Igsf9b, Dipk1b, Mlxip, Hspg2, Gnptab, Rapgef5, Efna3, Hipk2, Uaca, Ncor2, Miga1, Dst, Ppl, Srl, Arid1b, Septin5, Znfx1, Flna, Cish, Prrc2b, Gm26992, Lrrk1, Aoc2, Vps13b, Agrn,
Nr1h5, Gm28539, Klf13, Pag1, Patj, Piezo1, Card10, Angel1, Chrnb2, Kazn, Carm1, Pnpla7, Tep1, Rps12, Nceh1, Ephx1, Igfbp4, Itpkb, Ccng1, Pcnx1, Slc45a4, Cipc, Ptprf, Ca4, Gm8216

Down-regulated or lower (250):
Kif12, Zfp111, Mus81, Btg3, Fem1a, Tead3, Btbd6, Pgghg, Taf10, Gpi-ps, Esrp2, Tmem238, Pck2, Clca4b, Acy1, Inpp5e, 2810047C21Rik1, Gvin1, Ccl9, Borcs8, Ghrl, Timm8b, Gm29397, Mmachc, Hyi,
Pmm2, Mrpl41, Prpf31, Ucp2, Gpr108, Tac1, Slc25a11, Pcsk9, Galk1, Rprd1a, Gale, Arfgap2, Entpd4, Ptprn2, Zfp612, Cck, Chmp2a, Mroh2a, Cfi, Miga2, Htra2, Vmp1, Mrps2, Syngr2, Vwa5b2,
Slc52a2, Chgb, Gvin-ps3, Ggcx, Cox20, Ssr4, Calml4, Slc25a10, Celf3, Zfp386, Pdzd11, Alms1-ps2, Hdhd3, Tspan1, Pomgnt1, Txndc9, Gm10045, Rpl23a-ps3, Coq4, Mlph, Rab24, Fbl-ps2, Wdfy1, Preb, Elmo3,
Nelfe, Dnlz, Grtp1, Fuom, Eme2, Ankle1, Creb3, Manf, Bckdk, Cntnap1, Bloc1s1, Gm14288, Prodh2, Cptp, Mydgf, Gfra3, Atf6b, Ern2, Csf2ra, Pigm, Mapk13, Zfp397, Krtcap2, Arrdc1, Atg4d,
Micos13, Pnpo, Scgn, Mthfsd, Lrrc14, Cops6, Cnpy2, Pet100, Tmem176b, Ndufc1, Capza1, Muc4, Coa4, Tmed2b, Mocs3, Sapcd2, Wbp1, 9130230L23Rik, Noxo1, Ndufaf8, Pex19, Nol7, Srpra, Xbp1, Mtrf1l,
Msto1, Myt1, Scnm1, Plpp5, Pex39, Ric8a, Slc25a1, Gm3650, Cand2, Hmgn2, Mrpl17, Pnrc2, Erg28, Mettl26, Erfe, Yif1a, Arfrp1, Ost4, Kcnh6, Rpl7l1, Rnaseh2c, Smim7, Emd, Mrpl49, Entpd4b,
Ppil2, Emc10, Cpe, Tlcd3a, Abcf3, Pmpca, Ticam1, Neurod1, Eef2kmt, Nsa2, Eps8l1, Abitram, Knstrn, Cope, Psmb4, 2310033P09Rik, Naa10, Cd177, Apeh, Smarcc2, Noxa1, Arfgap1, Mreg, Cd2bp2, Slc16a13,
Tedc1, Mpnd, Rnase1, Gm16867, Dbnl, Tkfc, Zfp113, Ppox, Idh3g, Arpin, Pin1, Cdkn3, AC149090.1, Gng4, Ovca2, Mlst8, Pycard, Babam1, Entpd8, Lypd8, Snapin, Coa3, Ceacam10, Spink4, Zmat2,
Rprd1b, Pklr, Wdr12, Elp5, Ndufa2, Zfp687, Zfp324, Qng1, Bbip1, Pafah1b3, Dennd2d, Ndufaf3, Mrpl21, Cdk4, Tmem208, Timcc, Krcc1, Rgp1, Prap1, Abhd11, Nr2e3, Syne4, TAZ, Fam219b, 1810009A15Rik,
St6galnac2, Endov, Snapc5, Pex10, Hmgn2-ps, Gm13123, Rpl22l1, Tmem176a, Hdac2, Elapor1, Ubxn6, Lzts3, RP23-313J14.7, Baiap3, Erln, Rhbdd2, Cplx2, Cfb, Tspan13, Tc2n, Tmed1, Ugt1a8, Rbis, Exoc7, Tph1

Gene set: Profiles Crept Deleted Lgr5 GSE143604 1
Study: GSE143604
